LJP005 BT20 24H-NVP-AUY922-0.37
Homo sapiens, Enrichr library LINCS L1000 Chem Pert

Set type: genes differentially expressed after treatment with a drug or compound
Resource: https://clue.io/

Up-regulated or higher (35):
- ADAMTS1 (ADAM metallopeptidase with thrombospondin type 1 motif 1)
- AMACR (alpha-methylacyl-CoA racemase)
- APOD (apolipoprotein D)
- BCL2A1 (BCL2 related protein A1)
- BCL6 (BCL6 transcription repressor)
- BEX1 (brain expressed X-linked 1)
- COL2A1 (collagen type II alpha 1 chain)
- CRYAB (crystallin alpha B)
- DLK1 (delta like non-canonical Notch ligand 1)
- ENPP2 (ectonucleotide pyrophosphatase/phosphodiesterase 2)
- GLUL (glutamate-ammonia ligase)
- GPX3 (glutathione peroxidase 3)
- HSPA4L (heat shock protein family A (Hsp70) member 4 like)
- HSPA8 (heat shock protein family A (Hsp70) member 8)
- ID4 (inhibitor of DNA binding 4)
- INPP4B (inositol polyphosphate-4-phosphatase type II B)
- LPAR1 (lysophosphatidic acid receptor 1)
- LPXN (leupaxin)
- MAGED2 (MAGE family member D2)
- MT1M (metallothionein 1M)
- NEDD4L (NEDD4 like E3 ubiquitin protein ligase)
- NME5 (NME/NM23 family member 5)
- NOTCH2 (notch receptor 2)
- NRIP3 (nuclear receptor interacting protein 3)
- PBK (PDZ binding kinase)
- PDZK1 (PDZ domain containing 1)
- PLCB1 (phospholipase C beta 1)
- PPP1R13B (protein phosphatase 1 regulatory subunit 13B)
- PTPRN2 (protein tyrosine phosphatase receptor type N2)
- SERPINA3 (serpin family A member 3)
- SLC16A4 (solute carrier family 16 member 4)
- TARP (TCR gamma alternate reading frame protein)
- TBC1D9 (TBC1 domain family member 9)
- TF (transferrin)
- TNFAIP6 (TNF alpha induced protein 6)

Down-regulated or lower (40):
- ACTN1 (actinin alpha 1)
- AK4 (adenylate kinase 4)
- ANXA3 (annexin A3)
- C2CD5 (C2 calcium dependent domain containing 5)
- CALML5 (calmodulin like 5)
- CD24 (CD24 molecule)
- CD44 (CD44 molecule (IN blood group))
- CD9 (CD9 molecule)
- CLC (Charcot-Leyden crystal galectin)
- CLEC2B (C-type lectin domain family 2 member B)
- CLTB (clathrin light chain B)
- ECM1 (extracellular matrix protein 1)
- EIF5A (eukaryotic translation initiation factor 5A)
- GBP1 (guanylate binding protein 1)
- GNAS (GNAS complex locus)
- GREM1 (gremlin 1, DAN family BMP antagonist)
- IER3 (immediate early response 3)
- IGHD (immunoglobulin heavy constant delta)
- ITGA6 (integrin subunit alpha 6)
- ITGB4 (integrin subunit beta 4)
- LGALS3 (galectin 3)
- NRIP1 (nuclear receptor interacting protein 1)
- PALLD (palladin, cytoskeletal associated protein)
- PDGFRA (platelet derived growth factor receptor alpha)
- PHLDA1 (pleckstrin homology like domain family A member 1)
- PIEZO1 (piezo type mechanosensitive ion channel component 1 (Er blood group))
- PSPH (phosphoserine phosphatase)
- S100A11 (S100 calcium binding protein A11)
- S100A7 (S100 calcium binding protein A7)
- S100A9 (S100 calcium binding protein A9)
- SDC1 (syndecan 1)
- SERPINB5 (serpin family B member 5)
- SFN (stratifin)
- SSBP2 (single stranded DNA binding protein 2)
- TAGLN2 (transgelin 2)
- TAX1BP3 (Tax1 binding protein 3)
- TGFBI (transforming growth factor beta induced)
- THBS1 (thrombospondin 1)
- TPM1 (tropomyosin 1)
- WNT5A (Wnt family member 5A)
